Organism: Homo sapiens
Source: Enrichr library LINCS L1000 Chem Pert Consensus Sigs
Set type: genes differentially expressed after treatment with a drug or compound
Resource: https://maayanlab.cloud/sigcom-lincs/#/Download

Up-regulated or higher (245):
ABCC3, ABCC4, ACSL3, ACTN4, ADGRA3, AEBP1, AGO2, AGPAT5, AGRN, ALOX5, AMDHD2, APOD, ARFGAP2, ASPH, ATG2A, ATP13A3, ATP2A3, AZGP1, BOP1, C1QA, C1QB, C2CD5, CA2, CACYBP, CAD,
CBX1, CCL13, CCL19, CCL2, CCL4, CCL8, CCNB2, CCND1, CCNF, CD209, CDC20, CDC25B, CDCA4, CENPB, CFD, CH25H, CHD1L, CHERP, CLC, CLGN, CLUH, COL16A1, COL4A5, COL5A1, COL6A2,
COMP, CPNE1, CRISPLD2, CRKL, CRTC3, CTNND2, CTSZ, CXCL14, CXCL9, DCLK1, DGCR2, DGCR8, DKC1, DNMT1, DPF2, DUS1L, DUSP7, DVL1, DYNC1H1, EIF1AY, EIF3B, ELAC2, ELN, EML3, EPCAM,
ESRP1, EVA1B, FADS2, FASN, FHOD1, FOXM1, FURIN, FZD5, G0S2, GAL, GCN1, GGCT, GNA11, GRP, GRWD1, HAUS3, HNRNPA2B1, HNRNPM, HSD17B2, IFRD2, IRAK1, IRS1, JADE2, JCHAIN, KIF14,
KLF5, KLHL21, KPNB1, LAMB3, LAP3, LGR4, LPCAT1, LRFN4, LRIG1, LRP8, LSM5, LTBP3, LUC7L3, LUM, LY6E, MAGEA12, MAGEA3, MAGEA6, MAP7, MAT2A, MAZ, MBNL1, MCM5, MET, MFHAS1,
MFSD12, MGLL, MLC1, MPRIP, MRPL12, MTDH, MXRA5, NAV2, NECTIN3, NELFA, NINJ2, NOC2L, NPTXR, NPY1R, NRIP1, NSD2, NT5E, PAIP1, PCYT2, PDGFRL, PDZRN3, PHF10, PILRB, PKP4, PLAT,
PLCB3, PLEC, PLEKHA5, PLK1, PLPP2, PLXNC1, PMP22, PNN, POLD2, PPARG, PRC1, PRMT3, PRPF8, PRRC2C, PSMD2, PTDSS1, PTP4A3, PUF60, PWP2, PXN, RAMP1, RANGAP1, RGS16, RNF19B, RPS4Y1,
SAC3D1, SAMSN1, SCRIB, SCUBE2, SDC3, SERPINE2, SERPING1, SERPINI1, SF3B3, SFRP1, SFTPB, SIGMAR1, SLC16A6, SLC20A1, SLC24A3, SLC25A13, SLC29A1, SLC39A14, SLC39A4, SLC43A3, SLC7A1, SLC7A5, SLIRP, SLIT2, SLTM,
SOCS1, SORD, SOX9, SPRY4, SRPX, SSRP1, STC1, STEAP3, STIP1, STK25, STK26, SUSD6, SYNM, TACC3, TATDN2, TENT5A, TFPI2, TFR2, TGFB1, TGFBRAP1, TIMM17B, TMEM131, TMEM164, TNFAIP6, TNK2,
TPSAB1, TPSB2, TPTE, TRAF3, TRHDE, TRIM28, TSC22D4, TSPAN4, TUBA4A, TXLNA, U2SURP, UBA1, USP12, USP22, VPS51, WWC3, XK, XPO6, XPO7, ZBTB18

Down-regulated or lower (242):
TREM1, ADGRL2, DYRK4, PSG5, MAL, SLC1A4, TLR4, DACH1, DKK3, SPRR1B, S100A7, GASK1B, LTA4H, FAM171A1, FHL1, TPM4, JCAD, NPIPB3, TMED10, HLA-B, ENO2, CTSS, EMX2, DRC9, MCL1,
FGFBP1, FCN1, DAXX, KRT6A, CEMIP, DUSP1, LMO4, RGCC, PI3, GM2A, FOSB, HOPX, CGRRF1, TCTN1, IFI27, TP53I3, CDC42, ALDH3A1, DNAJB9, ATP10B, SORBS2, TUBA1A, BMP7, RHOA, CSTA,
TCAF1, LSM1, NMT2, ADPRM, YPEL1, COX7A2L, HLA-A, ZNF652, PLA2G2A, ZNF277, IFI16, ENC1, CXCL5, CEACAM5, LITAF, ZMAT3, RAB11FIP1, RHOB, CFAP20, TMEM45A, AOX1, MAGEH1, TIGAR, SELL, DEFB1,
DMD, ZNF91, TSPAN31, COXFA4L2, CRIP1, MID1, FN1, RGS4, RAD23B, TMSB15A, CXCL8, DCUN1D4, SERPINB2, S100A2, IFT52, CES1, TARBP1, RBM3, FEZ1, CD52, TMEM230, ATP10D, OPTN, AKAP12, PLAC8,
STMN2, PTPRO, KRCC1, CLCA4, ANG, TF, MAGT1, KLF6, DHRS3, CLDN10, CD200, CYB5A, EIF5A, AKR1B10, TUBB2A, TCF7, CORO1A, ARPC5, ZNF264, AKT3, PDZK1IP1, PNKP, REG1A, TRMT2B, PCK2,
NUDT11, PCNA, BEX4, CCNB1IP1, LPAR6, DDIT3, PPP1R15A, SDHD, RMND1, CD74, CD48, DHRS2, PDIA3, DNAJC7, PEG3, DAZAP2, MUC4, ARPC3, COG7, S100A9, UGP2, GABRP, EIF1, UQCRC2, CLDN8,
PGAM1, S100A10, CARMIL1, RIOK3, DSG3, GATA6, CEACAM7, SPRR3, GTPBP8, SNAP25, KLK13, PLPBP, PLCB1, HSPB1, RCBTB2, NCF2, IL1RN, PADI3, ARMCX1, AP1S2, KRT5, CXADR, COMMD10, IRF6, RAP1B,
CIAO3, ABLIM1, NTS, TNFSF10, STX12, CARHSP1, RIPOR2, MSMO1, CLDND1, TSPAN1, EMP1, PELI1, LYZ, MMP12, ANXA1, LY6D, MME, KRT13, NEBL, S100A8, CAMK2N1, C5AR1, ADH1B, LCN2, KLF4,
GJA1, ATP5F1C, FBXL12, TCEAL9, ALDH1A1, ASS1, SH3GL3, FMO3, FOSL2, IFNGR1, PLIN3, GULP1, CFLAR, SYT1, NEDD9, NDRG2, EAPP, CRABP2, DNTT, UCHL1, ATF3, ERAP2, PSAP, MMP19, ANO3,
TACC1, GADD45B, PTGER4, ANXA6, ADM, RPS9, RARRES1, TSC22D3, KLF9, JAM2, PRUNE2, CRABP1, SLC6A8, DLST, YPEL5, RBP4, SLC17A5

Gene set: Griseofulvin
